Organism: Homo sapiens
Source: CM4AI KOLF21J CRISPRi Gene Perturbation Atlas, Harmonizome

Up-regulated genes (227):
ZNF714, GNAT3, HEXD, GPR55, SMCO3, OR14A2, UPK3B, WDR90, ABCB11, ALPK2, PDIA6, INHBB, TMIGD3, IL16, CLDN22, LTO1, SLC22A8, ANGPTL5, DNAJC25, RUBCN, LRRD1, VWA3A, FUNDC1, CCDC185, ITGA8,
LOX, PLA2G4D, WFDC9, LNX2, SELPLG, RESP18, HELT, EGFLAM, CD274, NPR2, CATSPER3, GDF6, IGFL2, TMEM276-ZFTRAF1, BRD1, FUT6, CYP26C1, SLC22A7, MOB1A, OR52N4, MYOZ2, CLDN16, VWA1, MEMO1, SRSF8,
VCAM1, BTNL8, ADA, SLC5A1, TBC1D8, PABPN1L, CATSPERG, STOML3, IPO13, ARL1, CYP2C8, DEPDC1B, SLC6A1, DGCR6, TLDC2, GRAP, KLHL41, GATA3, WNT7B, SPACA5, SLC39A3, TTC9B, H2BC15, ISL2, NMUR2,
TBC1D26, RAE1, WNT4, PHACTR3, CARM1, TMEM208, DDX41, TSPO, TTLL2, CEACAM16, C9orf153, LCN9, ISLR2, BHLHA9, CIMIP3, GTPBP10, LAG3, FAM181B, RAF1, OTOR, VAMP4, LNPK, VCX3A, SLC25A34, TLCD1,
HGFAC, C1orf87, LMOD3, SERTAD3, TMEM102, PTK6, PPEF2, CABCOCO1, RANBP2, SPINK13, PDYN, DRD2, SPDYE6, PLCD1, AGT, GIGYF1, CHCT1, SPATS1, CCL22, LOC102724877, TMEM132D, CPLX3, SRSF10, ACTR3C, RPL29,
SPINK14, AADACL3, SHCBP1L, CIMIP2B, CX3CR1, CXXC1, CETP, HBM, SORD, SERINC4, DCTN3, DRP2, KCNA7, ZNF32, NKX2-4, MOV10L1, ANXA8, BFSP2, TPPP3, ERCC2, IRX5, KAT8, FSCN2, CCDC17, EPHB3,
EIF2B5, CSAG3, ALDH3A1, TNFRSF14, EIF3A, HIC1, MAP3K7CL, BOLA2, SYNE3, TYR, MT1A, PCGF5, C2CD4A, LRRC43, TUBA3D, NACAD, ASB11, YIPF7, CELF3, ERVW-1, CCNI2, CNGA3, PKD2L1, CYP26A1, CLDN34,
SKOR1, TRIM7, ZIC4, ZNF610, CYP2C9, CASP1, PLA2G2C, RAD21L1, PLVAP, OSBPL2, MRPL41, SLC6A13, CRX, ZNF556, CCDC172, RNASEK, C11orf16, HUS1B, MEP1A, CARD10, ATAD2, IL31RA, FGFR4, FOLR1, OR52A5,
PRPH2, B3GNT8, GSTA1, FAM107A, ASF1B, CHRNB2, AIMP1, NT5C3B, APOA2, DNASE1L2, GPR4, PRDX1, WFDC10A, FAM219A, RPS15A, TAPBPL, NUPR1, AGAP4, URM1, LANCL3, GPR22, DNAJC5G, PGCKA1, NOTCH2NLR, OR1I1,
GHRH, CSRP2

Silenced gene: GUK1
